CD207
Homo sapiens, Harmonizome dataset LINCS L1000 CMAP CRISPR Knockout Consensus Signatures

Link: https://ncbi.nlm.nih.gov/gene/50489
Set type: gene perturbation
Association: gene-gene associations by differential expression of gene A following perturbation of gene B
Measurement: gene expression by L1000 assay

Increased expression (250):
RNF167 TXLNA HSPB1 SPRED2 COL6A2 TIMM17B RRAGA IGFBP5 LOXL1 METRN ASPN AOPEP NR2F1 GEM DIPK1A TMEM176B IGFBP2 ADAMTS1 PLAT FABP1 KANK2 NUP85 BST2 HOXC10 LSM2
DEGS1 CDC20 FBXO11 HMGB3 DCXR PRKACB RGS5 IGF1 ECI2 ZBTB18 FIS1 TNS3 TUBB2B CXCL12 SELENOP BCHE MMD NMU RAPSN HOXB6 JCHAIN ELK3 NUCKS1 MPRIP TBC1D16
SPON2 CTSK BPHL GUK1 PEG10 TMEM38B SERPINB6 PRDX2 MS4A6A CXCL14 PLA2G2A PNMA8A XPO7 PDLIM3 APOLD1 NFIB ACAT1 RAB20 OLFM4 CEL ZCCHC24 F12 SRPX SFRP1 AREG
RNF144A PLIN2 WDR7 PKM PFN1 SLC25A11 AKR7A2 GPSM2 MEOX1 PCGF2 FASN NPTX2 DACH1 MMP11 SPRY4 SDC1 SLIT2 REG1B TM7SF2 TMT1A SMTN SEC23A ZDHHC4 SLC19A2 SERPINF1
GPX3 RIPK4 JPT1 UBR7 NETO2 SUCLG2 GTF3A ARHGAP29 INPP5A CRABP2 SCNN1A FKBP9 CEBPA MXRA5 TGFB1I1 CDCA4 POP5 PDGFRA ZNF217 ZSCAN18 CDKN2C PRRC2A SLC46A3 TIMP3 UCP2
PCK1 RCAN1 CIT MS4A4A SPARC CAPNS1 SLC3A1 ISLR UCHL3 MGP CRISPLD2 ACADVL PDLIM2 GAS1 HAMP TAX1BP3 PFKL TYMS FBN2 SOCS3 PDE2A PCBP4 MCOLN1 HMMR NAV2
CDC42EP3 MSRB2 PRRX1 THY1 CILP DEFA6 ANGPTL2 DCTN3 ANPEP TFAP2C SVIL SLC2A4RG IL18 PBK RARRES1 AKAP11 VKORC1 CDKN3 GLB1 CCL20 WDR13 CNPY3 SDC3 CDK2AP1 WT1
POLR1D SSR1 ABAT H1-10 ALDOB TBXAS1 TMOD1 TUBA1A H2AC25 DEK MX2 SCG5 NONO BEX1 REG1A SNRPB MEAF6 TRMT5 CD9 RBM3 RTN1 AP2M1 LAMP5 MPP1 ARL3
VEZF1 IDH2 CCNF CHKB OTULINL RCAN2 SELENOW CUTA TRIB2 AXL MAZ PQBP1 EVA1B ARPC4 FCGR2A MEA1 PPP2R5C SRM RPA3 TBCD L1CAM FGL2 NVL TNS1 REG3A
ESD AGPAT1 FXYD6 NHS GNG10 MXRA8 MICAL1 ENPEP NREP UBL3 ERLIN2 STUB1 TLR4 EHMT2 TRIM28 RAMP1 SHOX2 LDOC1 AGRN MYO1D CDC7 PLSCR3 WDR45 LYPD1 GMDS

Decreased expression (249):
LTF, ADO, S100A9, ANXA1, CHAC1, NUDT9, TIMM22, S100P, SLC7A11, S100A8, FABP5, TACSTD2, SLC4A4, DKK1, CHI3L1, ABLIM1, NRCAM, F3, ADM, DDX21, CSTA, SAT1, AKAP8, HPGD, CXCL8,
FXYD3, RGCC, SSBP2, ALDH1A1, G0S2, HERPUD1, GSTP1, TSPAN8, FTH1, TSPO, COG7, ABCC1, SH3YL1, CD40, SERPINA3, CLDN10, SLC3A2, SCGB2A1, IL32, ANOS1, S100A10, IER5, DNAJA3, MLPH, GALNT12,
SLC1A3, HK2, MYBPC1, TENT5A, TARP, CHI3L2, CES1, NFATC3, SLC2A10, EGR2, GALNT7, HSPA5, TSPAN1, BTG1, DOCK9, CYP4B1, HSD17B2, STC2, GPRC5A, MFAP3L, SRC, GABRP, CLC, CNTN1, RASGRP1,
CEACAM6, PDE4B, STAT6, SLC35G2, VLDLR, RBMS1, CA2, MKNK2, FABP4, MAP7, GGT1, ENTREP1, CDK14, PTHLH, GOLGA8A, SLPI, DEPTOR, TPST2, IKBKE, CYP1B1, EPCAM, H2BC5, CPD, ARNT2, SCGB1D2,
ANXA2, TGFA, MTCL1, CD83, NIBAN1, CA12, MB, S100A12, BASP1, RHOF, CLEC2B, SOX9, FABP7, CDKN1A, C1orf56, ITM2A, PCSK6, BMP4, TNFSF10, FNDC3B, ANXA2P2, MUC5B, AGT, ANXA10, HMGCS2,
STEAP1, MCTP1, NPIPB3, HOMER1, LY75, CORO2A, GCNT3, OFD1, CX3CR1, KRT17, FMOD, TP63, MICAL2, MRPS30, MSMB, PLA2G4A, CAV1, DPP8, LMO2, GPM6B, DDIT3, NTS, STK38L, FN1, IDH1,
NEFH, RHOBTB3, PPP1R3C, SGK1, SLC15A2, GPR37, PLK1, PTGER4, IL1RN, AZGP1, PHIP, TPD52L1, ORM1, DYNC1I1, LRP2, SPRR3, HGD, SCGB1A1, CD69, ATF3, SERPINA1, NUDT4, MAST4, KRT15, WIF1,
GALNT3, PLLP, PPP1R16B, PPP1R15A, RAB15, NOTCH2NLA, EYA2, STAT3, TGFBR3, AKAP12, DMTF1, AKR1C3, MUC5AC, SLC1A1, NRBF2, RNPS1, SLC2A1, SLC39A8, GBP1, CA4, CHST2, AHCYL2, PPARG, GPX2, PLCXD1,
ELOB, TNFAIP6, CADM1, PPP3CA, CHRNA1, PODXL, SPINK2, SLC35D1, HMGCS1, HNMT, VAMP8, APOL1, PPM1H, MMP9, RIPK2, IRF6, AK4, PHACTR2, RNASE1, BRPF1, CYB5R2, KCNS3, FRY, TFF2, IL33R,
MYO1C, CAV2, DNAJB9, ACTC1, PRSS21, IRAG2, KAZN, PPBP, MPZL2, ELANE, CLU, HEY1, CSTB, MARCHF3, ASPA, FOXO1, TRAF3IP2, SPINT1, CLDN8, TNNC1, RNF125, TCIM, RELB, SLN
